Organism: Homo sapiens
Source: Enrichr library LINCS L1000 Chem Pert
Set type: genes differentially expressed after treatment with a drug or compound
Resource: https://clue.io/

Up-regulated or higher (38):
ACKR3 AKR1B10 BECN1 BEX3 C1orf115 COCH COL4A5 CRABP1 DNAJC12 E2F3 GLA GOLGA8B GSTM3 HMOX1 IL32 LY6D MXRA5 P4HTM PALLD PEG10 PFKM PIK3CD PLAAT3 PNKP PSPH
RAB38 RFX5 SEL1L3 SERPINA5 SFXN3 SLCO3A1 TBX3 TCEA2 TMEM45A TPD52 UCHL1 VCAM1 XIST

Down-regulated or lower (58):
- CD38 (CD38 molecule)
- TOP2A (DNA topoisomerase II alpha)
- PTPRO (protein tyrosine phosphatase receptor type O)
- TIMM9 (translocase of inner mitochondrial membrane 9)
- DMD (dystrophin)
- CEMIP (cell migration inducing hyaluronidase 1)
- SRGN (serglycin)
- KIF20A (kinesin family member 20A)
- RIN2 (Ras and Rab interactor 2)
- VSNL1 (visinin like 1)
- ATF5 (activating transcription factor 5)
- ASPM (assembly factor for spindle microtubules)
- AURKA (aurora kinase A)
- TPSB2 (tryptase beta 2)
- ENC1 (ectodermal-neural cortex 1)
- IGFBP5 (insulin like growth factor binding protein 5)
- GALE (UDP-galactose-4-epimerase)
- DBI (diazepam binding inhibitor, acyl-CoA binding protein)
- POSTN (periostin)
- CAPN1 (calpain 1)
- POLE2 (DNA polymerase epsilon 2, accessory subunit)
- CCNB2 (cyclin B2)
- BDNF (brain derived neurotrophic factor)
- DCN (decorin)
- FAS (Fas cell surface death receptor)
- TFRC (transferrin receptor)
- STMN1 (stathmin 1)
- PHLDA1 (pleckstrin homology like domain family A member 1)
- SNRNP25 (small nuclear ribonucleoprotein U11/U12 subunit 25)
- NPR3 (natriuretic peptide receptor 3)
- CENPU (centromere protein U)
- TRMT5 (tRNA methyltransferase 5)
- CDKN3 (cyclin dependent kinase inhibitor 3)
- S100A8 (S100 calcium binding protein A8)
- GLUL (glutamate-ammonia ligase)
- PITX1 (paired like homeodomain 1)
- RHOBTB3 (Rho related BTB domain containing 3)
- PLAAT4 (phospholipase A and acyltransferase 4)
- TPSAB1 (tryptase alpha/beta 1)
- EREG (epiregulin)
- CDC20 (cell division cycle 20)
- GABBR2 (gamma-aminobutyric acid type B receptor subunit 2)
- SERPINA1 (serpin family A member 1)
- ANGPT1 (angiopoietin 1)
- S100A9 (S100 calcium binding protein A9)
- DLC1 (DLC1 Rho GTPase activating protein)
- EXPH5 (exophilin 5)
- CHI3L1 (chitinase 3 like 1)
- LOX (lysyl oxidase)
- DLGAP5 (DLG associated protein 5)
- NMI (N-myc and STAT interactor)
- PPP1R3C (protein phosphatase 1 regulatory subunit 3C)
- TPM4 (tropomyosin 4)
- CXCL12 (C-X-C motif chemokine ligand 12)
- ACTA2 (actin alpha 2, smooth muscle)
- CCNA2 (cyclin A2)
- PLK1 (polo like kinase 1)
- LTF (lactotransferrin)

Gene list: LJP005 MCF7 24H-roscovitine-10
